Gene set: LJP009 HA1E 24H-sunitinib-3.33
Species: Homo sapiens
Database: Enrichr library LINCS L1000 Chem Pert
Set type: genes differentially expressed after treatment with a drug or compound
Resource: https://clue.io/

Up-regulated or higher (40):
- ADO (2-aminoethanethiol dioxygenase)
- ANXA10 (annexin A10)
- BCL7B (BAF chromatin remodeling complex subunit BCL7B)
- CD52 (CD52 molecule)
- CLGN (calmegin)
- CXCL5 (C-X-C motif chemokine ligand 5)
- DDX21 (DExD-box helicase 21)
- DUSP6 (dual specificity phosphatase 6)
- EGR2 (early growth response 2)
- EPHA2 (EPH receptor A2)
- FABP4 (fatty acid binding protein 4)
- FOSL1 (FOS like 1, AP-1 transcription factor subunit)
- G0S2 (G0/G1 switch 2)
- GPER1 (G protein-coupled estrogen receptor 1)
- GSTP1 (glutathione S-transferase pi 1)
- H2AC6 (H2A clustered histone 6)
- H2BC12 (H2B clustered histone 12)
- H2BC12L (H2B clustered histone 12 like)
- HBEGF (heparin binding EGF like growth factor)
- HOXC6 (homeobox C6)
- ICAM3 (intercellular adhesion molecule 3)
- IRF8 (interferon regulatory factor 8)
- KIF14 (kinesin family member 14)
- MALT1 (MALT1 paracaspase)
- MAP4K4 (mitogen-activated protein kinase kinase kinase kinase 4)
- NOP16 (NOP16 nucleolar protein)
- PAX8 (paired box 8)
- PDGFA (platelet derived growth factor subunit A)
- PHLDA1 (pleckstrin homology like domain family A member 1)
- PHLDA2 (pleckstrin homology like domain family A member 2)
- PRAME (PRAME nuclear receptor transcriptional regulator)
- PRSS3 (serine protease 3)
- RAB31 (RAB31, member RAS oncogene family)
- SORD (sorbitol dehydrogenase)
- SOX9 (SRY-box transcription factor 9)
- STX1A (syntaxin 1A)
- STXBP1 (syntaxin binding protein 1)
- TESC (tescalcin)
- TM4SF1 (transmembrane 4 L six family member 1)
- ZBTB10 (zinc finger and BTB domain containing 10)

Down-regulated or lower (64):
IL32, VSIG4, MARCKS, COPS7A, S100A9, DFFA, GUCY1A1, CNN3, CEACAM6, AQP3, HADH, MGP, ATXN1, LY6E, SMURF2, CD58, TACSTD2, DST, HERC5, SCGB2A2, HLA-DQA1, MN1, PDE4B, CKAP4, RGS5,
GTPBP8, IGFBP5, SPAG4, TLK2, TPSB2, CDC42EP3, NR1H2, PDLIM3, ATP1B1, FCGR1BP, OLFML3, LTF, DAPK1, IGFBP3, ENO2, HMGCS1, AEBP1, FRY, RHOBTB3, DESI2, CLIC3, DCN, MERTK, NIBAN1, CADM1,
TMEM45A, PERP, RBP1, MAGED1, LGALS3, IGFBP4, TCN1, DSE, SVIL, CDH11, TPSAB1, SLC24A3, TNFSF10, SFRP4
